# imatinib homo sapiens gpl201 gds838 chdir

Organism: Homo sapiens
Source: Enrichr library Drug Perturbations from GEO 2014
Set type: genes differentially expressed after treatment with a drug or compound
Resource: http://www.ncbi.nlm.nih.gov/geo/

Up-regulated or higher (275):
S100A12, PLP2, PPP4C, IGFBP2, SPIB, GAS7, TRIM8, RASA4, PABPC4, CLCA2, NFE2, MPO, NR1D1, SERPINE2, RPLP2, RGL2, SOX4, CUTA, HBA2, GLUD1, GABBR2, CASP5, TRIM27, SMARCA2, DPYSL2,
CD74, IRF8, GUSB, HIF1A, DAD1, FLOT1, HBD, LMNB1, SERPINB1, DNAJA1, PPP1CB, DDX11, HBG2, SRPK2, CDH18, AHR, CD47, TUBA1A, TNPO1, RFXANK, SPRY2, CYP11B1, RPL18AP3, PRIM1, ATP6V0B,
INSR, ALOX5AP, AP2M1, SMARCC1, MAPK14, MEST, DLC1, IGF1R, PSMB7, GNB1L, TFRC, CFLAR, S100A8, CLC, MFHAS1, ATG7, FECH, ETV6, CYLC2, DICER1, RFPL3, PMAIP1, RSRC2, BRD2, RREB1,
CYBA, GTPBP6, ZFP91-CNTF, DBR1, NACA, HCLS1, TARBP1, OGA, BCL11A, TSPAN32, NDUFV1, RAD23B, NKTR, SMC1A, AKR1C3, EEF2, MYL4, SRSF6, NUCLEOLIN, EPO, ELOA, PSME2, LYL1, HNRNPH1, LAMB2,
NDUFS6, MCM5, ZWINT, MYBBP1A, LOC81691, HAL, BCL2, RPL13, PDIA3, IL2RG, IL2RA, IQGAP1, ZNF217, KDM5B, TGOLN2, MDH2, RPL29, PRSS3, CSTA, B4GALT1, HPGDS, JCHAIN, SPIN1, RPL35, GLIPR1,
CHST12, CA3, SMARCE1, DSE, UPF3A, CCNL1, CTSW, ALDOA, PPIB, TAP2, RAD51, BLNK, UBN1, AP3D1, RPL38, JUN, DUSP1, SEPTIN9, CLEC11A, JUND, ACTR2, SRP72, RPS11, PSPH, RGS5,
GLT8D1, CDC7, UGCG, EMP1, CORO1A, SNRPD2, HARS1, BCKDHA, ERLIN2, MXRA7, ROCK2, SMURF2, CPSF1, SSR4, TRIB1, PRMT1, SPG7, ERCC3, YBX3, LGALS1, GPR6, DNAJC15, CXCL8, GRIN2B, LINC00597,
PRSS2, ADA, MED1, MYL6, PPP1R15A, RNF139, CDC40, LY75, ITGB2, TPSAB1, NUTF2, CSF2RB, ARHGAP1, CHIA, IRF7, XIST, TRA2B, NPTN, AV726646, HNRNPL, PNRC1, FLNA, DNAJB9, RBM39, TOP1,
STK10, ILF2, RAD50, CTDSP2, IFNA2, DHRS4L2, CPSF6, MLF2, GNB1, EGR1, UNC119B, CCR2, PPIL3, HEBP2, TMEM258, MCM6, DUSP10, GNAI1, KCNH2, PFDN5, KRIT1, EIF3G, PKM, PARK7, AANAT,
MNDA, LOC642846, GCNT2, DDB1, HADHA, SRPK1, CTSG, AASDHPPT, EXT2, NCF4, DNMT3L, FLT3, CLEC5A, ITM2C, NDUFA10, CDK13, UGT2A2, DAZAP2, PALM2AKAP2, IMPA2, HSPA1B, KLF6, PSMB3, SRRT, PAFAH1B1,
NEMF, AW450929, ANP32A, ADGRE5, IER2, ETAA1, SRRM2, S100A4, CD52, DLK1, CALM1, STT3A, RANGAP1, EEF1D, SNHG17, FAM13B, KLF4, DNAJA2, LGALS3BP, CD38, FOXO1, POLR2A, CA11, UBAP2, CAMP

Down-regulated or lower (154):
208421_AT, ACKR4, ADCY9, ADGRE1, AKAP12, ALDH1A1, ALDH9A1, ANKRD11, ANXA5, AREG, B2M, BASP1, C1QB, CCL5, CCNE2, CD14, CD81, CEBPB, CHKB-CPT1B, CLDN10, CLEC3B, CLU, CREBL2, CRHBP, CRYZ,
CSF3, CSTB, CXCL2, CYCS, DDX6, DNTT, DYNLT1, EGFL7, EID1, EIF3D, EIF5A, ENTPD4, EPB41L3, ERAP2, EVI2A, F13A1, FABP5, FCN1, FGF12, FTH1, GADD45A, GARS1, GIPC1, GPNMB, GRAP2,
GRHPR, GSTM1, GSTM2, GSTM3, H2BC21, H3-3B, H4C3, HACD1, HINT1, HLA-A, HLA-B, HLA-DQA2, HLA-DQB1, HLA-E, HLF, HMOX1, HNRNPDL, HOXA10, HOXA5, HOXA6, HS3ST2, IDH1, IFI27, IFIT1, IFITM1,
IFITM2, IFITM3, IL17A, IRF5, KDM5D, LAPTM4A, LGALS3, LILRB2, LITAF, LOC100507328, MAFB, MAP1LC3B, MARCKS, MAT2A, MCL1, MMD, MT2A, MUSK, NAGK, NDUFC1, NDUFV2, NPC2, NPDC1, NPEPPS, NPL,
NR4A2, NR4A3, PABPC1, PCDH9, PEBP1, PGK1, PIR, PKP2, PLTP, PPBP, PPIH, PRKCH, PSMB9, RAB4A, RAG1, RARB, RGS1, RGS2, RNASE1, RNF13, RPL31, RPS4Y1, RRM2, RTP4, RUNX1,
S100A11, SAT1, SCD, SDCBP, SEC22B, SELENOP, SEPTIN2, SERPINB2, SIGLEC7, SIK1, SIX3, SMS, SNN, SNX5, SOCS2, SRSF2, SRSF9, TM7SF3, TMED2, TMX1, TNFAIP3, TNFSF10, TPBG, TSC22D1, UBL3,
VPREB3, YWHAE, ZNF580, ZNF91

Study: GDS838
